# CPC014 HT29 6H-mls-0435541.0001-10.0

Organism: Homo sapiens
Source: Enrichr library LINCS L1000 Chem Pert
Set type: genes differentially expressed after treatment with a drug or compound
Resource: https://clue.io/

Up-regulated or higher (47):
ABHD2, ACTN2, ADH5, AK2, ATP11B, BBLN, C5, CASP6, CCDC144A, CCL25, CHST5, CLCNKB, CLN5, CNTN1, CRTAP, DNAH9, EDA, ENSA, EPAS1, EPN2, FRS3, GADD45A, GDI2, GID8, IL22RA1,
MAPKAPK5-AS1, MNAT1, OSER1, PLS1, PLXDC1, PLXNA1, PLXNB1, POLD4, RFPL2, RFX1, RNASEH2A, RPL18, SLC22A1, SLC30A10, SNAPC3, SOX11, SPPL2B, SQLE, SRC, SRGN, SSTR3, TPM1

Down-regulated or lower (4):
ACOT9 ZNF787 NMT1 AURKA
